# BRD-K08142337

Organism: Homo sapiens
Source: Harmonizome dataset LINCS L1000 CMAP Chemical Perturbation Consensus Signatures
Set type: small molecule perturbation
Association: gene-small molecule associations by differential expression of gene following small molecule perturbation
Measurement: gene expression by L1000 assay

Increased expression (243):
LEP, DENND5B, AQP7, CTNND2, BHLHE41, MAK, ZNF768, PARN, ADGRG1, THEM6, NHERF4, POMT2, CDH22, GPRC5B, TTYH1, COX5A, ZNF629, POM121, PPARG, IL18BP, ESR2, TUBGCP4, FER, HDAC4, KCNIP2,
GPR161, CRYBG3, ZNF91, TMPRSS5, FKBP6, RFC2, PRKCG, DDX11, NUDT18, ANXA5, TGFBR3, SLC19A3, TWF2, RPP38, AMDHD2, SEMA3B, SNCAIP, MYO5C, LETM1, ABCF3, MEGF8, ZKSCAN1, TBL1X, DNAAF8, IGSF9B,
ABHD11, MAP2, C6orf47, IFNAR2, PTPRS, FMNL1, EFNB3, ZNF205, SPG11, S1PR1, CLEC16A, ZMAT3, TRIM9, PIWIL2, OSBPL10, SGPL1, PDIA2, KIFC3, LRIG1, PLCH2, FOXJ1, DHRS2, UNC45A, LHX1, TBL2,
UTRN, IVD, OSGIN1, VWA8, GLI1, AFF2, THTPA, OSMR, SCAF11, WHRN, ADAM17, IGF2-AS, C2orf72, DEPDC5, PDGFB, GSDMD, SIK2, FNDC8, SOX4, GDPD3, ITPKA, ESPN, GAS2L1, UPK3B, DSC2,
HIP1, OPLAH, KCNK1, NACA4P, RPS6KA3, MORN1, KCTD17, PIGZ, ZNF430, APEH, SFMBT1, SEPTIN8, TTPAL, SHCBP1L, TUSC2, CLMN, TEX264, LIMK2, LPCAT3, METRN, RPGRIP1, OR3A3, CARHSP1, TMBIM4, KLK14,
TBX2, ADIPOQ, PAEP, CGB3, EPM2A, MAMLD1, IRF4, ZNF652, TRIM66, AKAP3, ENDOG, LPIN1, GYG2, LRRC23, TEKT2, ZNF493, R3HCC1, RAB29, KRT83, BATF3, SLC27A6, PAQR4, SEMA6A, DOK5, EEF1D,
CIDEC, TYRO3, TRAPPC10, ST8SIA1, ROM1, WWTR1, MELTF, LPP, DIP2A, PLIN1, SMAD6, IBA57, LOXL1, ACSBG2, NOS3, GJC2, PLIN3, PDE1B, GJB1, PRR34, ZNF696, ZNF711, CYP11B2, CYTH3, FBRS,
TXNL4A, SASH3, UNKL, TTC19, PARP4, MPI, CCIN, HDAC11, PANK2, ENTPD4, APOLD1, BICD1, FRAS1, DAG1, INSRR, EIF5B, AP5S1, SHARPIN, DOCK4, MFAP5, PAQR6, LRRC32, RPS27A, ANXA11, CUX1,
MYBPC3, INS, RPS2, SEMA3G, SCRIB, RASSF2, SPON1, MAP1LC3C, ESF1, ADCY1, PALLD, NOP14-AS1, KLF6, PHF20L1, CHAF1B, NECAB3, CCDC170, RAB9A, PDE9A, SRR, TTLL3, MOCS1, JADE3, ALLC, WASF3,
TLCD3A, LRFN3, MICAL2, COLEC12, ZDHHC14, SLC6A11, NPIPB3, INKA2, SLC4A8, RHBDD3, NBR2, SRPK2, HMOX2, CRYBB2, LSP1, ZC2HC1A, NAAA, DCLRE1C

Decreased expression (239):
CEACAM6, TRMT112, PEF1, SPP2, HSP90B2P, ZFY, LARP4, RBM4B, ERLIN1, GAL, PRKAB2, PRCC, CSN3, COX8A, PIH1D1, DLK1, PMCHL1, DLGAP5, MORC3, PRR14L, ITGB5, STK25, MMP1, ATG4B, NMU,
MMP3, CCNK, BTF3P11, PTTG3P, FOXN2, TMEM39B, F2RL2, SMPDL3B, MRPL49, AZU1, RRP8, GSTM3, UBE2W, KCNH1, RAF1, ITIH3, GP6, ZKSCAN8, ACTC1, VAMP3, RNASE2, ATP10D, ZBTB6, CYP3A7, COLEC10,
CNGB3, PPP4R2, PHACTR1, GYPA, USP10, GYPB, DLG2, DPF2, POLB, COL1A2, BDNF, S100A9, MLLT3, ANP32E, TOPORS, DDX6, LINC00588, NUP153, IL3, MBD4, CYP39A1, GABRA4, STAG3L4, AGO3, TAGLN3,
S100A8, POU2F3, PTTG1, RBFOX2, PPAT, TRMT5, PLA2G4C, EIF4E2, MSL2, ADH1A, CCL16, PKD1, MPL, NRAP, PDE2A, RUNX2, EIF1AY, DDX41, CDC27, TTK, RGS4, ARMC9, HDAC2, PRG3, CASC3,
AGTR1, CCL7, F2RL3, TTI2, VPS45, TNFRSF10D, TFAP2A, ASPM, CBR1, PRG2, CCNB1, CYP4A11, KPNA6, MBL2, CYP3A4, NECAP2, CYLC1, TBX5, BCL2A1, HCRT, ZNF214, SHQ1, TGDS, RTN3, TAS2R3,
CLCA2, CD5L, RYK, ARMCX1, CLC, DCTN3, SRRM1, CDC73, H2BC17, SERPIND1, ACSL4, FGFR4, DEPDC1, NUP62, LRRC31, SLC2A2, NDUFB2, EZH2, MYL4, AMMECR1, CFHR2, CLEC1B, ZNF263, SIM1, C1orf159,
ELOA, MTERF4, TAF12, PCDH7, NUP160, CXCL12, LATS1, COL19A1, USP21, HBS1L, RSBN1, EXT1, POLR2C, THAP4, SCUBE3, NRXN3, FOXI1, IMPACT, PCSK2, IFITM1, EPX, ENG, DNASE1L3, GTF2A1, SSB,
GYS2, LBH, ERCC6L, SPTA1, SNX2, BACE1, ACKR5, FAM193B, CLIC2, MEF2C, COX17, PRTN3, ACTL6B, UBE2D3, MAP3K7CL, SLC22A3, LY6G6D, CETP, ABCG5, SLC35A1, PRKAB1, KRTAP4-7, ROBO1, IL1RN, DPM3,
RPP40, BST1, UROD, PDE5A, DBR1, USP9Y, ANO3, LCOR, CISD1, RPS6KA6, H2BC14, NRIP3, ATG10, PRUNE1, NPVF, ATP13A3, GSE1, GOT2, EIF2B3, STARD5, LRRC14, ISL1, NXF1, BIRC5, TTTY15,
IFNA4, ART1, JARID2, SNHG3, OPN1SW, CYP7B1, DDX1, COPS7B, SRD5A1, ZMYM4, RCOR1, ZNF280B, BLZF1, TRIM21
